Gene set: BRD-A17428743_BW 723C86 hydrochloride_VCAP_24.0_h_10.0_um
Species: Homo sapiens
Database: Harmonizome dataset LINCS L1000 CMAP Signatures of Differentially Expressed Genes for Small Molecules
Set type: small molecule perturbation
Association: gene-small molecule associations by differential expression of gene following small molecule perturbation
Measurement: gene expression by L1000 assay

Increased expression (62):
- 1060P11.3
- ACKR1 (atypical chemokine receptor 1 (Duffy blood group))
- ADRB2 (adrenoceptor beta 2)
- AKAP12 (A-kinase anchoring protein 12)
- CCL18 (C-C motif chemokine ligand 18)
- CCL2 (C-C motif chemokine ligand 2)
- CFD (complement factor D)
- CHI3L2 (chitinase 3 like 2)
- CLU (clusterin)
- CNOT4 (CCR4-NOT transcription complex subunit 4)
- COBL (cordon-bleu WH2 repeat protein)
- CSGALNACT1 (chondroitin sulfate N-acetylgalactosaminyltransferase 1)
- CXCL8 (C-X-C motif chemokine ligand 8)
- CYP1B1 (cytochrome P450 family 1 subfamily B member 1)
- CYP51A1 (cytochrome P450 family 51 subfamily A member 1)
- DHCR7 (7-dehydrocholesterol reductase)
- DMTF1 (cyclin D binding myb like transcription factor 1)
- EBP (EBP cholestenol delta-isomerase)
- EI24 (EI24 autophagy associated transmembrane protein)
- EIF4G1 (eukaryotic translation initiation factor 4 gamma 1)
- FABP5 (fatty acid binding protein 5)
- FGF13 (fibroblast growth factor 13)
- FOSB (FosB proto-oncogene, AP-1 transcription factor subunit)
- FOXC1 (forkhead box C1)
- FUCA1 (alpha-L-fucosidase 1)
- GLUL (glutamate-ammonia ligase)
- HMGCS1 (3-hydroxy-3-methylglutaryl-CoA synthase 1)
- IGFBP5 (insulin like growth factor binding protein 5)
- INSIG1 (insulin induced gene 1)
- KRT4 (keratin 4)
- LTF (lactotransferrin)
- MAB21L2 (mab-21 like 2)
- MGP (matrix Gla protein)
- MSMO1 (methylsterol monooxygenase 1)
- MSX1 (msh homeobox 1)
- NFIB (nuclear factor I B)
- NIBAN1 (niban apoptosis regulator 1)
- NRN1 (neuritin 1)
- PDLIM5 (PDZ and LIM domain 5)
- PIK3R1 (phosphoinositide-3-kinase regulatory subunit 1)
- PPP3CA (protein phosphatase 3 catalytic subunit alpha)
- PTGDS (prostaglandin D2 synthase)
- PTGES (prostaglandin E synthase)
- RARRES1 (retinoic acid receptor responder 1)
- RCAN1 (regulator of calcineurin 1)
- SCD (stearoyl-CoA desaturase)
- SEL1L3 (SEL1L family member 3)
- SELENOP (selenoprotein P)
- SERPINA3 (serpin family A member 3)
- SFRP1 (secreted frizzled related protein 1)
- SLC26A2 (solute carrier family 26 member 2)
- SLC39A8 (solute carrier family 39 member 8)
- SORBS1 (sorbin and SH3 domain containing 1)
- SORBS2 (sorbin and SH3 domain containing 2)
- SVIL (supervillin)
- SYNM (synemin)
- TCAF1 (TRPM8 channel associated factor 1)
- TNC (tenascin C)
- TPD52L1 (TPD52 like 1)
- UAP1 (UDP-N-acetylglucosamine pyrophosphorylase 1)
- UPK1B (uroplakin 1B)
- ZBTB18 (zinc finger and BTB domain containing 18)

Decreased expression (43):
- AKR7A3 (aldo-keto reductase family 7 member A3)
- ANXA4 (annexin A4)
- APBB2 (amyloid beta precursor protein binding family B member 2)
- ARMCX2 (armadillo repeat containing X-linked 2)
- BEX3 (brain expressed X-linked 3)
- CDC42EP3 (CDC42 effector protein 3)
- CHAC1 (ChaC glutathione specific gamma-glutamylcyclotransferase 1)
- CORO1A (coronin 1A)
- CPE (carboxypeptidase E)
- DFFA (DNA fragmentation factor subunit alpha)
- DIPK1A (divergent protein kinase domain 1A)
- DPP4 (dipeptidyl peptidase 4)
- EPHA3 (EPH receptor A3)
- EXT1 (exostosin glycosyltransferase 1)
- FCER1A (Fc epsilon receptor Ia)
- FLRT3 (fibronectin leucine rich transmembrane protein 3)
- GJA1 (gap junction protein alpha 1)
- HLA-DQA1 (major histocompatibility complex, class II, DQ alpha 1)
- HOXB2 (homeobox B2)
- HPGD (15-hydroxyprostaglandin dehydrogenase)
- JAM3 (junctional adhesion molecule 3)
- MMP2 (matrix metallopeptidase 2)
- NEFH (neurofilament heavy chain)
- NID1 (nidogen 1)
- NNMT (nicotinamide N-methyltransferase)
- NXN (nucleoredoxin)
- P3H2 (prolyl 3-hydroxylase 2)
- PLA2G4A (phospholipase A2 group IVA)
- PLEKHM1 (pleckstrin homology and RUN domain containing M1)
- PRKCI (protein kinase C iota)
- RNASE6 (ribonuclease A family member 6)
- SCG5 (secretogranin V)
- SCGB2A1 (secretoglobin family 2A member 1)
- SDC1 (syndecan 1)
- SHB (SH2 domain containing adaptor protein B)
- SLC3A1 (solute carrier family 3 member 1)
- SPAG16 (sperm associated antigen 16)
- SPON1 (spondin 1)
- SULF1 (sulfatase 1)
- TCEAL9 (transcription elongation factor A like 9)
- TFAP2A (transcription factor AP-2 alpha)
- TOX (thymocyte selection associated high mobility group box)
- UCHL1 (ubiquitin C-terminal hydrolase L1)
